Gene set: AOC1
Species: Homo sapiens
Database: Harmonizome dataset LINCS L1000 CMAP CRISPR Knockout Consensus Signatures
Description: amine oxidase, copper containing 1. This gene encodes a metal-binding membrane glycoprotein that oxidatively deaminates putrescine, histamine, and related compounds. The encoded protein is inhibited by amiloride, a diuretic that acts by closing epithelial sodium ion channels. Alternatively spliced transcript variants encoding multiple isoforms have been observed for this gene. [provided by RefSeq, Jan 2013] (NCBI Entrez Gene Database, 26)
Link: https://ncbi.nlm.nih.gov/gene/26
Set type: gene perturbation
Association: gene-gene associations by differential expression of gene A following perturbation of gene B
Measurement: gene expression by L1000 assay

Increased expression (243):
CA2, PCNA, CHP1, CLCA1, FGFR3, ALDH1A1, RELB, SELENOP, MAP7, SIK1, FABP1, OLFM4, CRABP2, SNAP25, EIF5A, UGT2B17, KRT6A, RARRES1, RPA3, SRC, ELANE, MT1E, ITM2C, FBXO21, MT1F,
E2F2, ADM, MMP9, LGR5, OLFM1, CLC, RIDA, KIF20A, COL4A5, ZG16, SLC17A3, HMGCS2, MS4A3, HGD, FRZB, AKR1B10, SLC16A1, PRDX2, NHERF1, PTK2, KRT5, TCL1A, PI3, SLC38A1, HLA-DQA1,
SPON1, DCK, UGT2B15, SLC4A4, PRAME, NAT1, BIK, MT1G, PPA2, ALDH3A1, HSD11B2, SIRT3, DEFA4, FGFBP1, FBXO3, BACH2, POLE2, ACAT2, EIF2S3, CLDND1, SUCLG2, CRIP1, MSMB, GABARAPL1, SELENBP1,
RBBP8, TNFAIP6, NCK1, NEO1, OIP5, UCHL1, MT1H, BTG1, RPRD1A, SPINK4, CPE, SYT1, HACD3, BEX3, ME2, KRT14, PCK1, KRT17, TBL1XR1, LXN, SLC44A4, CLCA4, FAM171A1, COMMD10, GSTA1,
ADD3, ITGA6, PDE8A, USH1C, ARMC1, CXCL1, GSAP, CXCL5, PRKAR2B, IDH3B, TSPO, CSF2RB, SLC27A2, MT1HL1, INHBA, MECOM, KRT6B, VCAM1, CEACAM8, BASP1, NOP56, IKZF1, SOD2, NTS, RGCC,
DDHD2, NAA15, CXCL8, PIGB, VAV3, SFRP1, TMPRSS2, MPO, ADH5, MUC2, TUFT1, MDFIC, ADAMDEC1, COCH, TYMS, GSTM3, CCND2, CST7, IDO1, TPD52L1, CALD1, NFAT5, ENPP2, CYP4F3, AOC1,
LBH, CALML4, CCL19, SMARCD3, PSAT1, FCER1A, GPRASP1, GRB7, MBOAT2, TMEM106C, LANCL1, FOXO1, PCLAF, MATN2, PIN1, ADH1C, CA12, UPK1B, CXCL9, RCN2, DAXX, GUCA2A, CDS1, PRTN3, RPS4Y1,
BCL3, CEACAM7, KRCC1, KRT7, SST, AGPAT5, TUBB2A, SPRR1B, CXCL12, TMT1A, ACSM3, TSPYL5, CPA3, ITM2A, NR3C2, DSG3, SMAD4, KRAS, CTSG, SCD, MCOLN1, NDN, CXCL10, LYN, STK10,
CD38, PBK, EIF5B, TRIP6, AKR1C2, VTCN1, SPTBN1, RPS6KA5, SFN, BLTP2, RAD51AP1, CDKN1B, SLC7A5, YBX3, RAB2A, CCNA2, KRT23, LIMK2, ACAA1, COL4A6, PAK1, GGH, PRR7, GNLY, CDC42,
GABRP, TXNL4B, SCGB2A1, DEFA5, SLC6A15, CYP4B1, QDPR, LEFTY1, SLAMF7, CD151, S100A4, ATAD2, NME4, KRT20, FERMT1, MT1M, ID1, INSL4

Decreased expression (227):
TLR4, IFI6, MX1, MLPH, ATF3, AZGP1, IFI44L, DYNLL1, DKK1, DLK1, HSPA1A, IFI27, LIMCH1, DHDDS, PLAAT3, FOSB, EMP2, PPP1R15A, ISG15, MX2, CD99, HSPB8, CPVL, RAMP1, PDGFRA,
BCHE, POSTN, PLXNB2, TUBB2B, IRF7, HSPB1, MAFB, CRYAB, LMO2, HSPA6, IER5, FCGBP, CX3CR1, EFNB2, SLIT2, COL11A1, DEPP1, OAS1, FNBP1, NPTX2, HMOX1, PROM1, COL6A1, RGS4, IFI44,
ZFPM2, SLC1A1, C7, DDAH1, ACOT9, YTHDF1, TNNT1, TNNC1, HEY1, CSRP2, NRCAM, MBNL2, EGR3, REEP1, VGLL4, BAMBI, LYPD1, KLF2, BHLHE41, NID1, OXTR, IRS2, CEP57, CKM, MEF2C,
CDKN1A, SLPI, RTN2, SDC4, KLF6, NELL1, TWIST1, AKAP12, DMD, DNAJC12, PEG3, PACSIN2, KCTD12, GALNT7, PEG10, ACTC1, CMAHP, PXDC1, TNNC2, GULP1, EEF1A2, FGFR1, EGR1, PPP1R3C, LAMP3,
PLCB1, DPYD, MFAP4, MYBPC1, EPHA2, TFPI, PRUNE2, STON1, TSPAN13, IFIT1, SRPX, ATXN1, PSAP, PDLIM3, AMIGO2, EMP1, CTSA, COL6A2, UBR4, CHAC1, GPC4, NR4A1, TTN, ZNF217, MEIS2,
MAP4K4, P4HA2, BEX1, HSPH1, SERPINE1, APOD, ALDH1A2, FXYD6, MVP, IGFBP5, TNFRSF10B, GGA1, AMDHD2, NSDHL, SYNM, NES, LAMP1, SGCE, JCHAIN, ABHD4, TYMP, F2R, CEBPB, PODXL, ENTPD1,
SNX7, SAT1, EGR2, ELF5, FOSL2, LY6E, IL13RA2, ZMAT3, GPM6B, GDF15, AHR, LMCD1, PDE4DIP, PLP1, MOXD1, ENOPH1, CYB5R3, HDAC9, PUDP, VLDLR, TSC22D1, ACTA1, LAT2, BST2, OAS2,
MLF1, CD93, MGLL, TBC1D8, DES, KIF2C, MAFF, COLEC12, PLA2G2A, FBXO7, SWAP70, PLA1A, INHBB, GPRC5A, DPYSL2, SUB1, UBE2L6, CD302, KLHL41, SLC43A3, ICAM2, CLU, MYOT, RGS1, NEU1,
NAPA, NCOR2, COL6A3, CTSD, ARL6IP1, LRP4, ZNF331, ATP2B1, CHST7, PER3, COL14A1, AGR2, PLIN3, TIMP4, IFI16, ACADVL, CD36, NPDC1, TAGLN2, GNG11, ANOS1, LIMS1, CXCL14, NEDD9, ATP1A2,
LMNA, NXN
